Organism: Rattus norvegicus
Source: Enrichr library DrugMatrix
Set type: genes differentially expressed in rat or human cells and tissues after a compound
Resource: https://ntp.niehs.nih.gov/drugmatrix/

Up-regulated or higher (290):
Abtb1, Acly, Acta2, Adra1b, Akt1, Alox15, Als2cl, Amfr, Anxa1, Apoa1, Araf, Arhgap45, Arhgap8, Arpc1b, Arrb2, Asic3, Asxl1, Atg12, Atp1a3, Atp5pb, Atp6v0b, Baat, Bach1, Bpgm, Brox,
Btf3, Bud23, C17h6orf62-ps1, C1qb, C1qbp, C1qc, Ca2, Calm2, Capn15, Ccni, Cd1d1, Cd320, Cd36, Cd37, Cd48, Cd74, Cdc25b, Cdv3l1, Cfl1, Chrna1, Cib1, Cish, Cks2, Clec4a3, Clta,
Clybl, Cmpk2, Cmtm7, Cnn2, Cnot10, Copz1, Cotl1, Cr1l, Ctse, Ctsh, Cxcl12, Cxhxorf38, Cycs, Dalrd3, Dapk1, Ddx39a, Dennd5a, Dhrs1, Dohh, Dpf1, Dpm2, Dstn, Dusp2, Dusp7, Dynll1,
Ebf1, Echdc2, Eef1e1, Eef1g, Eif2s2, Eif3h, Eif4g2, Elovl1, Emb, Ewsr1, Exoc3l4, Fam111a, Fam117a, Farsb, Fbxl5, Fcmr, Fcnb, Fech, Fen1, Fmnl1, Fnbp4, Foxa3, Fth1, Fzd5, Gch1,
Gclm, Ghdc, Git2, Glod5, Glul, Grn, Gsr, Gss, Gsta2, Gypc, H2ax, H2az2, Hal, Hipk1, Hmbs, Hmgb1, Hnrnpa1, Hnrnpk, Hrk, Hspe1, Hypk, Ibsp, Idh3g, Ifit1, Ifit3,
Ints13, Iqgap3, Irf7, Isca1, Katnbl1, Kcna2, Kcnt1, Kdelr1, Kdelr2, Khdc4, Kmt2b, Kmt5a, Lage3, Lamp1, Lbr, Lcp1, Ldhal1, Lig4, Llph-ps1, Lmo4, LOC100910973, LOC120102456, LOC366772, Lrba, Lrg1,
Lsm5, Lsp1, Lyz2, Mag, Map2k5, Mdh2, Med15, Mgat3, Mki67, Mmp2, Mmp9, Morc3, Mpp1, Mrps5, Mta2, Mtpn, Ncapd2, Nfe2, Nipsnap1, Nkg7, Nme2, Nnt, Nop10, Npm1, Nptxr,
Npy4r, Nudt4, Oas1k, Ogt, Or7a38e, Otud3, P2rx2, Padi3, Papss1, Pcbp1, Pcsk7, Pecr, Pgam1, Pgap6, Pgk1, Pglyrp1, Phf2, Pitpnm1, Pkd2, Pklr, Plcl2, Pld2, Pola2, Polr1h, Polr2g,
Popdc2, Ppp1cc, Ppp4r3a, Prdx2, Prelid1, Prf1, Psenen, Psma2, Psmb4, Psme1, Psmg1, Pth2r, Ptprc, Ptprn2, Pts, Rab6a, Rai14, Ran, Ranbp9, Rbm3, Rbm39, RGD1561181, RGD1565157, Rpl10, Rpl10a,
Rpl23, Rpl29, Rpl32, Rpl35a, Rps3a, Rps5, Rps6, Rps7-ps20, Rps8, Rrm1, Rrp7a, Rsad2, RT1-DMb, S100b, Scn4a, Serpina3m, Serpini2, Sf3a3, Shmt2, Slc4a1, Slc6a18, Slc7a7, Slco4a1, Smco4, Snrpb,
Snrpel1, Snw1, Snx3, Son, Spcs3, Spp1, Srgn, Stk38, Stmp1, Stradb, Sub1, Syvn1, Tacc3, Tacr1, Tcp11l2, Tfdp1, Tfrc, Thada, Thpol1, Tmcc2, Tmed2, Tnf, Tpcn1, Tpt1, Trak2,
Tsc22d1, Ttyh3, Ube2r2, Urah, Vamp2, Vdac3, Vim, Vps51, Vps72, Xpo7, Ybx1, Ybx3, Ypel4, Zfp638, Zfx

Down-regulated or lower (310):
Abcb6, Acsl4, Actl6a, Adprs, Ahcy, Aif1, Akr1a1, Alas2, Angel2, Anp32a, Anp32e, Ap2m1, Apeh, Aph1a, Apoe, Arf5, Arhgdib, Arl6ip5, Asns, Atp1b1, Atp1b3, Atp5mc1, Atp5mc2, Atp5mc3, B3GNT1,
Babam2, Baz1b, Bcas2, Bnip3l, Brd7, Bri3, Bsg, Bud31, C18h18orf32, C1qa, Cavin2, Cbll1, Cbln2, Ccna2, Cd63, Cdca8, Cdh1, Cdk19, Cggbp1, Clk4, Cln6, Clu, Cma1, Cnot8, Cnot9,
Coa5, Col1a1, Cope, Cops4, Cops6, Cops9, Cox5a, Ctbp1, Ctla2a, Ctsf, Cyb561a3, Cyb5a, Cyp1b1, Dctn5, Desi2, Diaph1, Dlgap5, Dnajc9, Dnase1l3, Dnmt1, Dpp7, Dus1l, Dusp14, Dync1li2, Eif4a1,
Eif4e, Eif5, Emc10, Emc6, Etf1, F5, Faap24, Fbl, Fbxo7, Fbxw11, Fbxw5, Fem1b, Fermt3, Fkbp11, Flna, Fn3k, Folr1, Fxr2, Gadd45a, Gata1, Gda, Gmfg, Gnb1, Gstp1, Gusb,
H1f0, Haus4, HIAT1, HIST1H4B, Hk1, Hmga2, Hmgb2, Hmgn1, Hnrnpm, Hp, Hprt1, Hrg, Hspa5, Hspa8, Igfbp5, Imp4, Ing4, Inhbe, Isyna1, Itm2c, Kars1, Kel, Kifc1, Larp7, Lig1,
LOC682398, Macroh2a1, Maf1, Mbd3, Med20, Med25, Mepce, Mgst1, Minpp1, Mknk1, Mob1a, Mogs, Mpc1, Mrpl17, Mrpl18, Mrpl28, Mrpl45, Mrps23, Mrps33, Myadm, Nap1l4, Naxe, Ncaph2, Ndufb11, Ndufb8,
Nedd4, Nedd8, Nlgn2, Nsa2, Nudt16l1, Odc1, Orm1, Osbpl9, P4hb, Pan3, Pank4, Papolb, Park7, Parl, Pdia3, Per1, Pgls, Phb2, Phospho1, Plac8, Pole4, Polr2i, Pop7, Ppp1r9b, Ppp4r1,
Prc1, Prdx4, Prg2, Prkag1, Prph, Prps1, Prpsap2, Psma6, Psmb10, Psmb3, Psmb7, Psmc2, Psmc4, Psmd13, Psmd2, Psmd6, Ptpa, Ptpn11, Ptprj, Pttg1ip, Pycard, Pygo2, Racgap1, Rack1, Rapsn,
Rassf5, Rbbp7, Rbm17, Rbm8a, Rcor1, Rec114, Rexo2, Rfx7, RGD1563521, Rnf10, Rnpep, Rpl12, Rpl39, Rpl6, Rpp14, Rprd1b, Rps11, Rps15, Rps17, Rps19, Rpsa, S100a4, S100a9, Sae1, Samm50,
Sar1b, Scoc, Sdcbp, Sec11a, Selenof, Selenop, Septin1, Serbp1, Serp1, Sert1, Sf3b2, Sfpq, Sft2d1, Skap2, Slc14a1, Slc7a1, Slpi, Smad5, Smarcc1, Sod2, Sparc, Spats2, Srd5a3, Srrm2, Srsf5,
Ssr2, St3gal5, Stk10, Suds3, Supt16h, Swi5, Syk, Tagln2, Taldo1, Tardbp, Tbca, Tcf19, Tcp1, Tes, Timm13, Tln1, Tmed10, Tmed9, Tmem134, Tmem14c, Tmem176a, Tmem50a, Tmem86a, Tmpo, Tnfsf12,
Tollip, Tor1aip1, Tprg1l, Trappc2l, Trir, Tubb4b, Tubb5, Txnip, Txnl4b, Tyrobp, Uba2, Ubl4a, Ubqln4, Unc119, Use1, Usf2, Usp14, Usp32, Vamp5, Vdac2, Vom2r40, Vps25, Vps4a, Vwf, Wbp2,
Wdr1, Wdr18, Wdr20, Wdr83os, Wipf1, Wscd1, Ythdf3, Ywhah, Zfp36l2, Zfp469

Gene set: Ethylene Glycol-352 mg/kg in Water-Rat-Bone marrow-1d
